Organism: Mus musculus
Source: Enrichr library TF Perturbations Followed by Expression
Set type: genes differentially expressed after knockdown, knockout, mutation or overexpression of the named gene
Resource: http://www.ncbi.nlm.nih.gov/geo/

Up-regulated or higher (320):
Aadac, Abhd17a, Abhd4, Acadm, Acads, Acadvl, Aco2, Acsl5, Acta2, Actg2, Acy1, Ada, ADH1A, Ak2, Akr1a1, Aldh1b1, Aldoa, Amn, Anapc13, Anp32b, Anxa2, Ap2m1, Ap2s1, Apoa4, Apoc3,
Aprt, Aqp1, Arf5, Por, Arg2, Arhgdia, Arhgef16, Arpc2, Arpc3, Atp13a1, Atp5f1d, Atp5f1e, Atp5if1, Atp5mc1, Atp5mf, Atp5mk, Atp5po, Atp6v0c, Banf1, C1qtnf12, Capns1, Casp3, Cbr1, Ccnd2, Cd74,
Cda, Cdkn1a, Cdr2, Cdx2, Cfd, Cgref1, Chchd10, Chchd2l2, Cisd1, Ckb, Cldn15, Cldn3, Cldn4, Cldn7, Clic1, Cnih1, Cops9, Cox14, Cox19, Cox4i1, Cox5a, Cox5b, Cox6a1, Cox6b1, Cox6c,
Cox7a1, Cox7a2l, Cox8a, Creb3l3, Csnk2b, Ctnnd1, Cyb5r3, Cyc1, Dad1, Ddb1, Ddc, Ddx39b, Defa4, Des, Dgat2, Dgkz, Dnajc8, Dnpep, Gpt, Dpep1, Dynll2, Eef1b2, Eef1g, Eef2, Efhd2,
Egln3, Eif1, Eif3b, Eif3d, Eif3f, Eif6, Elob, Eno1, Etfb, Ets2, Fabp1, Fam3d, Fau, Fbp2, Fcgrt, Fdx1, Fmo5, Fos, Glud1, Gna11, Gnb2, Gpx1, Gpx4, Grn, Gsdmc,
Gsta1, Gstm3, Gstp1, Guca2a, Guca2b, Gucd1, H2az2, Hadha, Hexa, Hint1, Hmgn1, Hopx, Hsp90ab1, Hspa8, Ifitm3, Ifrd1, Kdelr1, Rbp2, Khk, Krt18, Krt19, Krt8, Ldha, Lgals1, Lgals3,
Lsm4, Mapk3, MARC2, Mdh2, Micos10, Mif, Misp, Mpnd, Mrpl12, Ms4a10, MT2A, Psap, Myh11, Myh14, Myl6, Myl9, Ndufa1, Ndufa11, Ndufa13, Ndufa3, Ndufa5, Ndufa8, Ndufb10, Ndufb7, Ndufb8,
Ndufb9, Ndufc1, Ndufs2, Ndufs3, Ndufs7, Ndufs8, Ndufv1, Ndufv3, Nedd8, Nme1, Nomo1, Npc2, Nsfl1c, Oaz1, Odc1, Ogdh, Papss1, Pdlim1, Pdlim2, Pebp1, Pfdn6, Pgam1, Pgd, Ggt1, Phb2,
Phgr1, Pigq, Plin2, Poldip3, Polr2k, Pom121, Ppa1, Prdx5, Prpsap1, Psma2, Psma5, Psmb10, Psmb4, Psmb5, Psmb6, Psmb8, Psmb9, Psmc2, Psmc3, Psmc5, Psmd2, Psme1, Psme2, Ptms, Pmp22,
Rack1, Ran, Rhoc, Rhou, Rpl10, Rpl13, Rpl13a, Rpl14, Rpl18, Rpl19, Rpl21, Rpl27, Rpl28, Rpl3, Rpl35, Rpl35a, Rpl36, Rpl36al, Rpl37a, Rpl38, Rpl41, Rpl8, Rplp2, Rpn1, Rps10,
Rps11, Rps12, Rps13, Rps14, Rps15, Rps21, Rps28, Rps3, Rps5, Rps6ka1, Rps8, Rps9, Rpsa, S100a6, Samm50, Scand1, Sdhc, Selenow, Septin5, Sfn, Sgk1, Slc25a22, Slc25a39, Slc27a4, Slc2a5,
Slc39a4, Slc3a2, Slc4a2, Slc51a, Smdt1, Smtn, Snrpc, Snrpd2, Snx17, Spint2, St14, Sult2b1, Tagln, Taldo1, Tbcb, Me1, Timm13, Tkt, Tmbim6, Tmem147, Tmsb10, Tnip1, Tomm5, Tomm6, Tpi1,
Tpm1, Tpm2, Trim28, Triobp, Tsc22d1, Tuba1b, Tuba4a, Txn2, Ubc, Ube2n, Uba52, Ucp2, Uqcr11, Uqcrc1, Uqcrh, Usp18, Vangl1, Vcp, Vdac3, Vrk3

Down-regulated or lower (198):
Abcg5, Ace2, Actb, Actg1, Actn4, Actr2, Adamdec1, Adipor2, Aldob, Anpep, Aoc1, Ap3s1, Apaf1, Apob, Apoc2, Arl6ip1, Arpc5, Aspa, Atp1b1, Atp5mc3, B2m, B4galnt2, B4galt1, Bcl2l15, Bpnt1,
Bsg, Calm1, Calm2, Calml4, Canx, Capza2, Casp7, Ccni, Cd38, Cdc42, Cdc50b, Cdh17, Cdhr5, Ceacam1, Cltc, Coxfa4, Cpne3, Crot, Scp2, Ctnnb1, Ctsb, Cyb5b, Cystm1, Ddx3x, Defa5,
Dio1, Dmbt1, Dpp4, Dstn, Dynlrb1, Eif4a1, Enpep, Eps8, Ezr, Fabp2, Fabp6, Fam3b, Fkbp8, Fth1, Galnt1, Gapdh, Gdi2, Gdpd1, Glrx, Cycs, Golm1, Gpx2, Gsr, H2az1, H3f3a,
H3f3b, Heph, Hk2, Hsd17b12, Hsp90b1, Igkj1, Igsf5, Il18, Itln1, Itm2b, Jchain, Kctd5, Kdelr2, Mpp1, Krt20, Lamp2, Lap3, Laptm4a, Lgals4, Lypd8, Lypla1, Malat1, Maoa, Max, Mdh1,
Mep1a, Mep1b, Mme, Mmp7, Mrfap1, Mrpl30, Mttp, Muc13, Muc3a, Naca, Nars1, Ndufs6, Neat1, Net1, Nme2, Nos2, Nrip1, Oat, Ostc, Pdha1, Pdia3, Pepd, Plac8, Pls1, Ppia,
Ppib, Ppp1r14d, Prap1, Prom1, Prr13, Ptma, Rab1a, Reep6, Reg3a, Reg3g, Rfk, Rnase4, Rnf128, Rpl22l1, Rpl26, Rpl5, Rpl7, Rplp0, Rps23, Rps25, Rps7, S100a10, Saa1, Sar1b, Sat1,
Sdcbp, Sdhb, Sec13, Selenop, Serinc3, Serp1, Gda, Slc26a3, Slc26a6, Slc34a2, Slc44a4, Slc52a3, Slc5a1, Slc7a9, Smad4, Smpdl3b, Socs3, Spink4, Sptbn1, Sqle, St3gal4, Stap2, Stom, Stt3b, Sumo2,
Tceal9, Tifa, Tm4sf20, Tm4sf5, Tm9sf2, Tm9sf3, Tmigd1, Tmsb4x, Tnfrsf1a, Tpd52, Tpt1, Tspan3, Upp1, Uqcrb, Uqcrc2, Vdac2, Vil1, Vmp1, Vnn1, Vps4b, Wdr1, Xbp1, Zg16

Set: KLF9 DEFICIENCY MOUSE GSE6443 CREEDSID GENE 674
Study: GSE6443
